Organism: Homo sapiens
Source: Harmonizome dataset Carcinogenome Chemical Perturbation Carcinogenicity Signatures
Set type: small molecule perturbation
Association: gene-small molecule perturbation associations by differential expression of gene following small molecule perturbation
Measurement: gene expression by L1000 assay

Increased expression (24):
- MYLK (myosin light chain kinase)
- LCN2 (lipocalin 2)
- CHMP6 (charged multivesicular body protein 6)
- CIAO3 (cytosolic iron-sulfur assembly component 3)
- UBQLN2 (ubiquilin 2)
- TBXA2R (thromboxane A2 receptor)
- DYNLT3 (dynein light chain Tctex-type 3)
- TIAM1 (TIAM Rac1 associated GEF 1)
- IKZF1 (IKAROS family zinc finger 1)
- VGLL4 (vestigial like family member 4)
- PRR15L (proline rich 15 like)
- STXBP1 (syntaxin binding protein 1)
- RXYLT1 (ribitol xylosyltransferase 1)
- CHAC1 (ChaC glutathione specific gamma-glutamylcyclotransferase 1)
- IKBKE (inhibitor of nuclear factor kappa B kinase subunit epsilon)
- GPATCH8 (G-patch domain containing 8)
- CCL2 (C-C motif chemokine ligand 2)
- HSPA1A (heat shock protein family A (Hsp70) member 1A)
- MEST (mesoderm specific transcript)
- CHEK2 (checkpoint kinase 2)
- RAB31 (RAB31, member RAS oncogene family)
- TIMM22 (translocase of inner mitochondrial membrane 22)
- PHKA1 (phosphorylase kinase regulatory subunit alpha 1)
- NSDHL (NAD(P) dependent 3-beta-hydroxysteroid dehydrogenase NSDHL)

Decreased expression (20):
PLK1 UGDH GNAS TM9SF3 IARS2 KTN1 CCNB2 MAPK13 PSRC1 EGF FBXO7 EHD4 PLPPR1 CORO7-PAM16 GLOD4 ANKRD10 DERA FIS1 BBS7 TLCD3A

Set: CRCGN012_HEPG2_24H:B03
DMSO perturbation at 24 h in HEPG2 (Carcinogenome)
